Organism: Homo sapiens
Source: Enrichr library LINCS L1000 Chem Pert
Set type: genes differentially expressed after treatment with a drug or compound
Resource: https://clue.io/

Up-regulated or higher (47):
- ADCY2 (adenylate cyclase 2)
- MISP (mitotic spindle positioning)
- NUS1P3 (NUS1 pseudogene 3)
- MAPKBP1 (mitogen-activated protein kinase binding protein 1)
- BTF3P11 (basic transcription factor 3 pseudogene 11)
- KLHL35 (kelch like family member 35)
- GPX1 (glutathione peroxidase 1)
- CD47 (CD47 molecule)
- ANAPC5 (anaphase promoting complex subunit 5)
- DAPK1 (death associated protein kinase 1)
- CPNE6 (copine 6)
- BTN2A2 (butyrophilin subfamily 2 member A2)
- CLN3 (CLN3 lysosomal/endosomal transmembrane protein, battenin)
- SYNGR3 (synaptogyrin 3)
- ALDH9A1 (aldehyde dehydrogenase 9 family member A1)
- CD81 (CD81 molecule)
- RECK (reversion inducing cysteine rich protein with kazal motifs)
- HOXB8 (homeobox B8)
- LOC100170939
- EP300 (EP300 lysine acetyltransferase)
- ATF2 (activating transcription factor 2)
- CASKIN2 (CASK interacting protein 2)
- AMDHD2 (amidohydrolase domain containing 2)
- SMAD3 (SMAD family member 3)
- ASRGL1 (asparaginase and isoaspartyl peptidase 1)
- RFC2 (replication factor C subunit 2)
- CDHR1 (cadherin related family member 1)
- TRPM3 (transient receptor potential cation channel subfamily M member 3)
- ALDOA (aldolase, fructose-bisphosphate A)
- ERLIN1 (ER lipid raft associated 1)
- ITFG2 (integrin alpha FG-GAP repeat containing 2)
- FLJ42627 (uncharacterized LOC645644)
- GRID2 (glutamate ionotropic receptor delta type subunit 2)
- TCP11L1 (t-complex 11 like 1)
- LOXL1 (lysyl oxidase like 1)
- CEP76 (centrosomal protein 76)
- ANKRD12 (ankyrin repeat domain 12)
- RAD50 (RAD50 double strand break repair protein)
- CLEC1B (C-type lectin domain family 1 member B)
- CYP2A7P1 (cytochrome P450 family 2 subfamily A member 7 pseudogene 1)
- USP14 (ubiquitin specific peptidase 14)
- ADH5 (alcohol dehydrogenase 5 (class III), chi polypeptide)
- PTK2B (protein tyrosine kinase 2 beta)
- AICDA (activation induced cytidine deaminase)
- ERGIC3 (ERGIC and golgi 3)
- ABCB6 (ATP binding cassette subfamily B member 6 (LAN blood group))
- DAP (death associated protein)

Down-regulated or lower (23):
ADAMTS8 APOE ASMT ATG12 BEX4 COL4A3 CTRB2 DDR2 DNAJC12 DPYD DSCR4 FAM184A FERMT2 GFUS GMIP MLN POP4 PPBP PUM2 PVRIG RAB31 WASHC3 ZNF862

Gene set: CPC016 MCF7 24H-gtp 14564-10.0
